Gene list: CPC013 PC3 24H-BRD-K63068307-10.0
Species: Homo sapiens
Database: Enrichr library LINCS L1000 Chem Pert
Set type: genes differentially expressed after treatment with a drug or compound
Resource: https://clue.io/

Up-regulated or higher (23):
- ALDH4A1 (aldehyde dehydrogenase 4 family member A1)
- ALDH9A1 (aldehyde dehydrogenase 9 family member A1)
- ALDOA (aldolase, fructose-bisphosphate A)
- ASMT (acetylserotonin O-methyltransferase)
- CA5BP1 (carbonic anhydrase 5B pseudogene 1)
- CASP10 (caspase 10)
- CASP6 (caspase 6)
- CCNA2 (cyclin A2)
- CDC42BPA (CDC42 binding protein kinase alpha)
- CDKN2A (cyclin dependent kinase inhibitor 2A)
- CLEC1B (C-type lectin domain family 1 member B)
- COMMD4 (COMM domain containing 4)
- CRYZ (crystallin zeta)
- DKK3 (dickkopf Wnt signaling pathway inhibitor 3)
- FBXO11 (F-box protein 11)
- GAPDH (glyceraldehyde-3-phosphate dehydrogenase)
- JPT2 (Jupiter microtubule associated homolog 2)
- OXA1L (OXA1L mitochondrial inner membrane insertase)
- POP4 (POP4 ribonuclease P/MRP subunit)
- PPP1CA (protein phosphatase 1 catalytic subunit alpha)
- PPP2R3C (protein phosphatase 2 regulatory subunit B''gamma)
- VIPAS39 (VPS33B interacting protein, apical-basolateral polarity regulator, spe-39 homolog)
- WIPI1 (WD repeat domain, phosphoinositide interacting 1)

Down-regulated or lower (12):
JMJD7 GABRG2 ANO10 CDC16 RBKS PNMA2 CHPF2 ADAM17 FEZ2 ATP6V1D GUCY1A2 CNOT4
